Gene set: BRD-K48654774_-666_A375_6.0_h_10.0_um
Species: Homo sapiens
Database: Harmonizome dataset LINCS L1000 CMAP Signatures of Differentially Expressed Genes for Small Molecules
Set type: small molecule perturbation
Association: gene-small molecule associations by differential expression of gene following small molecule perturbation
Measurement: gene expression by L1000 assay

Increased expression (34):
1060P11.3, ACTG2, ADGRG2, ADIRF, AKR1C1, APOD, CAV1, CD52, CD8A, CFD, CILP, COL6A3, DCN, DES, GIMAP6, GJA1, HPGD, HSPA1A, KYNU, MAOB, MGST3, MLPH, MTUS1, PEG10, PLA1A,
PLAC8, PTGER3, PTGIS, S100A8, S100A9, SLC1A1, STEAP1, TMSB15A, TPD52L1

Decreased expression (12):
AKAP8 ASAP2 CADM1 FABP7 GNAS H2BC5 IGHD IGHM MARCKS MBOAT7 SORBS3 SPARC
